Gene set: BC-10-SB73_10uM
Species: Homo sapiens
Database: Harmonizome dataset NIBR DRUG-seq U2OS MoA Box Gene Expression Profiles
Description: Dose=10uM, 3-((4-(1-Isopropyl-1H-pyrrolo[2,3-c]pyridin-3-yl)pyrimidin-2-yl)amino)-4-methylbenzamide, NFkappaB-inducing kinase (NIK;MAP3K14) Inhibitors targeting MAP3K14 (Novartis, 45279469)
Link: https://pubchem.ncbi.nlm.nih.gov/compound/45279469
Set type: drug perturbation
Association: gene-drug perturbation associations by differential expression of gene following drug perturbation
Measurement: gene expression by RNA-seq

Increased expression (1326):
ELOVL3, RPS2, TMSB10, RPLP0, RPL12, NME1-NME2, TUBA1B, RPLP2, RPS21, GNAS, INMT, OAZ1, COX6A1, COTL1, POTEF, RPSA, CD63, YBX1, PSMD2, NBEAL1, S100A10, PFN1, SH3BGRL3, GPX1, FTH1,
PPP1R14B, SELENOW, ANXA2, ATP5F1E, PPIB, ELOB, UBA52, SERF2, OST4, MYL12B, RPS19, RPL35, RANBP1, FTL, SPARC, TNF, FAU, RPS20, UQCRQ, S100A9, GUK1, HLA-B, MZT2B, TMBIM6, S100A6,
OPRD1, CHCHD2, IRAK1, GPX4, PDIA6, COX4I1, COX6B1, TUBA1A, MDH2, DDOST, GPBAR1, CD163L1, RPS24, RPL38, PGK1, TSPO, CTSB, EIF3C, NME2, NDUFB9, NDUFAF8, LARP6, FKBP1A, NDUFB2, RPL37,
S100A11, SLC25A39, S100A2, MZT2A, NENF, MT2A, MDK, TAGLN, VIM, ATP5F1B, HLA-C, RPL27A, RPS10, PEBP1, TGM2, EIF4G2, SELENOH, RPL22, COXFA4, RPL32, UBL5, SFTPA2, BRK1, LSM4, CIAO2B,
RHOB, UQCR10, BEST1, AKR1B1, RHOA, RPS9, DNPEP, RPL9, PFDN5, TXNL4A, TYMS, NDUFB8, BOLA3, P4HB, RPS3A, TMEM147, XAGE1A, PABPC1, RPL3, RPN2, ITGB5, HINT1, CALM3, PSMB4, PEA15,
CD99, NT5DC2, OCIAD2, NME4, PAGE2B, LY6E, TFDP1, TMED9, TXNDC5, MTCH1, CSF3, PRDX1, PRDX5, TMED10, LMAN2, DBI, SOD1, DRAP1, ARPC1B, NDUFB11, SSR4, QSOX1, COX7C, SRP14, CD81,
RPL36, PIGT, COX8A, TXNDC17, NPC2, UQCR11, ATP5MG, PRELID1, EIF3I, CSDE1, C19orf33, RPS28, ENO1, EMC10, PSMB3, LIMK2, SMDT1, HCFC1R1, ATP5PF, BUD23, NDUFS6, ATP5MF, TMEM219, EEF1B2, XRCC6,
RPL31, LDHB, POLR2L, CD151, ERP29, HLA-A, UQCRH, HSP90AA1, PDCD5, BIRC5, RPL27, TMED3, PABPC4, CDK2AP1, FSTL1, TAF10, C12orf57, HSBP1, SERPINE1, VTI1B, ECHS1, COX7A2, NDUFS5, COX5A, CD59,
APLP2, B4GALT2, BCAP31, EEF1A1, SNF8, COX6C, GAPDH, B2M, GTF3A, CCNI, PRDX4, CNPY2, ATOX1, NDUFAF3, ATRAID, MPRIP, APRT, CD79A, KRT81, CLU, MBOAT7, RPL11, ATP5ME, PLOD1, COL4A2,
FLII, POLR2I, CANX, CSAG3, CYB5R3, MYL6B, DGUOK, PAGE2, MFAP5, NME1, MYDGF, COLEC11, RCN1, CDK4, COMMD1, APMAP, RPL8, CALM1, LAMP1, RNF7, SUMO2, RPL7, SELENOM, RPS29, MGST3,
VOPP1, EIF3K, TXN2, DEF8, SNRPD2, IFI27L2, RPS27A, FKBP1C, BLOC1S1, BCL7C, ID1, TRMT112, TK1, PCBD1, JTB, C12orf75, NUTF2, IFITM3, RPL30, ERGIC3, PTPRF, POLR2G, CAPN2, SLC25A37, UQCRC1,
NDUFA7, AHCY, SDHB, PPIA, TIMP1, SAP30BP, SPCS3, RBM3, SNRPC, RNASEH2A, PRDX2, CAPNS1, DCXR, TOMM7, BTN3A3, NDUFA6, TMA7, MXRA7, CAPZB, KCNMA1, KDELR2, CSNK2B, TUFM, TMED4, FN1,
NAXE, ANXA5, ARPC2, NDUFA3, PSMA7, TPT1, ARC, RPL10A, ARPC1A, POLE4, GPAA1, RPL36A-HNRNPH2, ZNHIT2, CALR, GPNMB, COMT, RPS12, TOMM5, RPS5, PSME2, RPN1, TAGLN2, RPLP1, DCTN3, CTSC,
EDARADD, RPS18, SEC61B, CTTN, RSL24D1, VPS72, DNPH1, AP2M1, DDTL, PEPD, IDS, PSME1, PDIA3, OSTC, ELOC, ITGAE, NELFCD, TFRC, ATP5MC1, TMEM106C, CFH, SNX22, LSM5, RPL4, PHB2,
COPS6, DMKN, ATP6AP1, GSTP1, SCARA3, MYH9, RPA3, ARF5, ACO2, CST3, RCAN2, MCFD2, TMSB4X, PRDX3, AHCYL1, TPGS2, PGRMC1, TRAPPC2L, ITM2B, CYB5A, MLEC, NDUFA13, EFHD2, ARPC4-TTLL3, CALU,
PPT1, LTAP1, TMEM14B, GLO1, TMEM54, PCNP, CD320, MRPL11, IER3IP1, CYCS, MAGEA4, EVA1A, FBLN1, VMA21, SSR1, RPS6, PLOD3, CXCL3, PFDN2, EI24, LAPTM4B, ETFA, KIFC3, RPS13, RPS15,
LRPAP1, THY1, EGR4, RAN, BEST2, TMEM14C, SRMS, MAP1LC3B, RAD23A, RNF103-CHMP3, MRPS15, MPV17, TLE5, TADA3, FXYD5, RNASE1, VSTM1, NDN, NDUFA1, RPL39, NDUFA10, IGFBP6, PYCR1, FUNDC2, NDUFB6,
NBDY, COMMD6, PDIA4, ANAPC15, PROCR, ATP5PD, NQO1, TUSC2, ANAPC11, ATP1A4, PTPRN, SUN3, TMEM98, HNRNPC, BAG6, NEDD8, RPS25, RPL23A, SVIP, STMP1, TEX261, HEBP2, C5orf46, FIBP, GHITM,
ACADVL, RNASEK, NDUFA11, VEGFB, WSB2, UBOX5, ERO1A, SDC4, ETHE1, BHLHE40, RPL41, HNRNPUL1, GGH, MICA, CSTB, SRPX, VGF, HAPLN1, MRPL52, YWHAQ, ATPAF1, CMPK1, CETN2, ROMO1, SPCS1,
HRNR, BSG, PTTG1IP, NTAN1, PLAUR, HDLBP, FLOT1, CYTL1, NOMO2, MCUR1, ITGA3, CENPN, HRAS, WDR45, MRPL24, HDAC1, RAB1B, ATP5IF1, TOMM34, GADD45A, RTRAF, CDC37, CUTA, PON2, CD9,
DCTD, ATP5F1C, CKS1B, RPS8, LINC02762, MFGE8, PHPT1, MGAT4B, SURF1, UFD1, PARK7, ADIPOR1, SEPTIN2, RTN4, USB1, TMEM160, SLC25A5, PSMD8, NFKBIA, CRTAP, ACO1, NOP10, RNF11, VDAC1, CTSA,
BEX3, SF3B2, KISS1, OLA1, MYL9, MYL12A, RWDD1, LOC112694756, CAMTA1, ZDHHC2, APH1A, LAMC2, KLK6, COX7A2L, NDUFAB1, PPP2R1A, CD164, POMGNT1, COX17, SHMT2, RNPEP, COX7B, BCL3, TMEM134, ENSA,
MAP2K3, NDUFB4, SKP1, SDC1, SCARB2, PPIC, HEXA, TMEM230, ALCAM, HSPA2, ABHD14B, RPS23, P4HA2, CMTM6, CHAMP1, CAMK2N1, RPL26, APEH, IER2, CDC42, SRGN, ITGB1BP1, SOD2, PDAP1, RPL29,
NR4A1, MTHFD2, CYSTM1, RPL14, ZNF219, IGFBP7, C8orf33, COLGALT1, GNPDA1, YWHAB, BID, GDE1, ETFB, DKK3, CCL2, GSTM3, RAD51C, TUSC3, TPM4, MRPL33, PHLDA2, GM2A, DGCR6L, FBXW5, CLNS1A,
APP, FLNA, TAX1BP3, PXMP2, SERPINE2, ISCU, TBCB, SAR1A, UROD, METRN, CORO7-PAM16, GNAI2, SEPTIN11, ANAPC16, CREG1, LRRC37B, RPS4X, TSTD1, CNIH1, CALB2, MCRIP1, PNPO, LRRC75A, GRN, KDM5B,
ERGIC1, LAMTOR2, PLP2, YIF1B, ATP5PO, MMP9, SLC7A8, ZCRB1, COL6A1, GANAB, CAV1, PCBP2, SELENON, IGFBP4, FKBP3, WDR45B, ATRX, SLC35B2, ASPH, EMC1, CCNB1IP1, TPM2, SEC61G, MAFG, KDELR1,
TSPAN4, ATP6V0E1, MTHFD2L, TMEM43, MTHFD1L, PXDN, ANXA11, LSM3, ANXA1, GLTP, TOR1B, NSD2, NDUFA2, SLC2A4RG, ADAM9, MDH1, MATN3, IL32, SCPEP1, RIN3, TWSG1, TBC1D9B, MTCH2, CDC50A, NDUFC2-KCTD14,
TALDO1, MTPN, C1orf122, PARD6G, CIB2, ARL9, PSMD14, SSRP1, FKBP10, PCYOX1, CDH13, AXL, CNN2, UHMK1, EEF1G, CAP1, SPOCD1, THBS1, PDHA1, MMP3, CRELD2, SYNJ2, TMEM59, NIN, ATP6AP2,
SLC39A1, TNFAIP3, CC2D2A, UBE2E3, SAA2, CLIC1, SAE1, FUCA2, CERS2, SHC1, CRTC3, SLC41A3, PRKCSH, SNRPF, THOC7, RBBP8, SNX3, SMPD4, KCNJ3, SRFBP1, PTMS, LGALS1, MAP3K20, UBE2Q1, DHCR24,
TNNT1, ISG20, MSRB3, ACTN1, NCAPG, MICOS10, BCL2L1, GALNT2, ARHGDIB, HYOU1, MAP1LC3B2, S100A13, OS9, IPO5, CTSL, MCUB, ANTXR1, FAM162A, ASB9, BEX2, KCNH8, PFKM, RPS26, GNB2, DNAJC25-GNG10,
HNRNPA2B1, CHID1, NDUFB3, TMX2, REEP5, RNF141, TMEM123, SARAF, CSF2, ITCH, TUFT1, HIKESHI, LGMN, GALNS, LEPROT, ANOS1, KLF6, GCNA, RPS11, FOXD4L1, FOXM1, PXDNL, GSTO1, IFITM2, EIF2D,
PRNP, ZFP36, SF3B6, SELENOS, VAT1, ATG12, CAPZA1, LAMC1, AK5, UBE2D4, ATP6V1G1, SERPINA1, HADHB, SOCS3, PHF19, TPI1, AP1B1, CD276, PDZD11, AP3S1, C22orf39, FBXO22, ARLN, ARHGAP30, CHMP5,
TOGARAM2, ELF3, TM7SF3, PMAIP1, PRCP, TSPAN3, UQCRB, COPZ2, RFLNB, YIPF6, COL4A1, KLF10, FIBCD1, MAZ, GOLM1, IL17B, FUOM, ACTG1, YWHAE, TMEM14A, TSR3, PAXX, CTDNEP1, NHP2, LAMP2,
MRPS16, NCS1, TMEM245, LOXL2, CKAP4, C1QBP, TKT, GTF3C6, PLAAT1, RHOC, ELOA, COPA, BOLA2B, COPS7A, HSPE1-MOB4, SUCLG1, CD44, SRSF9, SDHD, XRCC5, ECH1, IER3, NPRL3, MYL2, MAP3K13,
DPP7, TGOLN2, EIF5AL1, SLC25A23, STK25, P3H3, CCDC142, PCNX3, SELENOF, ICMT, TMX1, GUSB, NDUFV1, SEPHS1, LRP10, PARVA, COPE, HSP90B1, AKR7A2, SLC75A1, NDUFC2, RPL28, AGPAT1, SOAT1, MIS18A,
CIZ1, SLIRP, AOX1, GCN1, MFSD2B, PIEZO1, WTIP, PRMT1, PCCB, COPRS, ST13, TIMP2, TMSB15B, LGALS3, MGST1, G6PC3, ALDH2, LAGE3, LMAN2L, TMED5, WASHC3, CENPV, HMGA1, HIGD1A, TBCD,
GNG12, IPO4, FURIN, COG6, GTF2A2, APOE, CHMP2A, PSMD7, SSR2, TSC22D3, SMYD2, NDUFA12, RBM15, A2M, TAB3, C1QL1, UBE2F, SREBF2, RTN3, TRNP1, DRAM1, RAB13, RBX1, SH3BGRL, DNASE1L1,
PDPN, PTX3, UQCRHL, NDUFB1, GINM1, DSTN, FAAP20, PCGF5, NUDCD2, P2RX5, PARP1, USP45, EID1, CCNG1, TMEM179B, MXI1, MYO5B, CMC4, PTK2, LTF, BTBD1, TMX3, COX5B, MIA, GRPEL2,
TMEM158, MRPL48, OGFOD3, TATDN1, FKBP2, TRAP1, IFRD2, PEX19, DESI2, BFAR, MSANTD3, TAF1D, CYB5D2, ZFP82, LTB, MBTPS1, RSU1, UBE2S, MED26, FBXO17, POFUT2, LOC102724428, PKM, DHFR, MAGEA2B,
COL8A1, TINAGL1, LAMA1, RPIA, TIMCC, JSRP1, RAB31, SCARB1, CDH4, TCAIM, BECN1, SEC14L3, GNPTG, ZBED11, COPZ1, NPPB, BORCS7, UFC1, CA9, SRP72, NUAK2, PAM16, PTPRM, ITGBL1, CD46,
SPANXD, HBA2, NDUFS8, FDPS, MAGT1, HAPLN3, HDGF, DYNLRB1, ABHD15, NMRK1, NUDT15, RAB4A, ITGB1, PARP6, QSOX2, TMED2, PSMB2, KIAA1191, PRKAR2B, CYFIP2, PLOD2, FGFR4, ZFPM1, RPS3, DPM3,
NHSL2, RPL18A, TMEM254, IBSP, NCBP2, METTL9, BANF1, CTSV, TRAF7, SEC23A, CPNE1, CCDC124, HDGFL3, ADI1, FGF18, ICAM1, HDDC2, METTL26, FAM120A, RNASEH2C, EGFL7, CHD1L, ECI2, HPCAL1, EFEMP1,
RAET1L, B4GALT5, GNS, SBSN, HINT2, GLIPR1, FAM43A, SLC35B1, ZNF358, PANK2, PNKD, PSMC3, TTL, GDF9, SCD, VBP1, TCF21, ZNF420, DNHD1, BACE2, TAPBP, LDOC1, DGKZ, ZNHIT1, MORN2,
HINT3, CNBP, ZNF211, NPTN, ERGIC2, SNAP23, EXT2, LYPLA1, ATP5PB, ITGA2, EMC4, LGALS3BP, RUVBL1, ARPP19, NUPR1, EMB, HYPK, NUCB1, PCSK1N, CYFIP1, GPC1, SAMD4B, PSMB1, GRID1, ASRGL1,
RXYLT1, URI1, AK1, SERINC2, SIKE1, RAI1, RIC1, ZFAND3, TOX4, TCP1, HSD17B1, SHKBP1, CNN3, TREM2, FUCA1, PCSK7, BCAT1, C6orf132, GUCA2A, CCT4, DUT, UXS1, NOC2L, ARF4, CTNNA1,
MROH1, PERP, SHANK3, MYCBP, CHRNB1, RNLS, QDPR, IFI6, RBM4, TIMELESS, PLCD3, CPNE2, HP1BP3, EMD, TRAPPC1, SH3BP4, PSMA2, ITPK1, ALDH7A1, DNAAF5, AMZ2, LAP3, NAA50, UBXN11, RPL35A,
OSBP2, NDUFAF2, GTPBP6, OGFRL1, STAC, LAPTM4A, CLEC11A, CIAO2A, SDCBP2, PPP2R5C, WWC3, GUCA1B, ATP6V1E1, ASAH1, RAB12, PREX1, DDB1, CAVIN1, COPS9, CAV2, MZT1, B4GALT7, SGCB, NEGR1, DPP8,
RNF130, CERS6, ETV5, CAPN15, SCGB1D1, ANXA4, MYL1, SLC38A1, SLC35G2, SEC11C, TNNC1, AIDA, MRPL51, BOD1L1, RIDA, IL13RA1, GALNT14, EFEMP2, RHOQ, CCT3, VKORC1, ITFG1, TXNRD2, SORT1, SKA2,
CKLF-CMTM1, MTURN, GLB1, SDF4, RNF4, RPS17, RBM24, PCOLCE, FKBP14, PLCL2, MTA1, HAGH, SEC14L2, MMD, PDCD6, SYAP1, AGA, SRPRB, C6orf52, RPL13A, CXCL8, CHGB, AOPEP, MFSD1, CDC45,
DNAH10, MAD2L1BP, AP1S2, PTPRK, MARVELD1, MGLL, FDX1, KRT7, HDAC3, RHOBTB3, EDIL3, MFF, ATP6V1D, SNRNP27, SFXN1, CISD1, JMJD8, WIZ, NELL1, MCCC2, FGF1, SIN3B, STAB1, VAMP7, SPTLC1,
STT3A, TMEM141, MYH16, XPNPEP1, FAM86B2, YBX3, CRABP2, NOMO1, LSM7, CNIH4, POGLUT3, GAGE2A, EIF3H, EDRF1, MAPK10, ENOSF1, DHX9, GABRA5, CSRP1, COL17A1, ZNF185, CSTA, RPS6KA4, ABHD12, ACTN4,
NABP2, MAPK9, MOSPD3, ANKH, APOO, MT1H, RPL26L1, RCBTB1, YWHAZ, KHSRP, ULBP2, ZNF664, PDIA5, HSF2, CCDC80, YKT6, GNG4, GALNT1, UBXN2B, DPM1, KHDC4, EXOSC5, MRPL23, PEX13, HIGD2A,
METAP1D, ZNF571, AKT1, FKBP9, LPCAT1, ZNF460, SRPX2, FAM177A1, MYL7, FARP1, SYCP2, LOXL1, MELTF, FAM151B, ACP2, TBCA, COX20, BABAM1, CHPT1, ORMDL1, EIF3F, OAF, NT5C3B, DPY19L1, POLR2F,
ITM2C

Decreased expression (2003):
MRPL14 TUBB4B MRPS34 UBC HSPA8 RRP36 DNAJB1 UBE2C C19orf81 DNAJA1 REXO2 UBXN1 PHLDA3 NUDT2 METRNL SNRPA KAT8 MAP7D1 HIRIP3 CYBC1 PSMD3 SAC3D1 HSPA1A KEAP1 TACC3
TMEM223 PDXK SAFB JPT1 NNMT FASTKD4 MKI67 NSUN5 SMARCB1 DHRS2 EIF6 GPN2 HNRNPD CALM2 GTF3C5 BCAR1 PGRMC2 MRPL36 TRIP6 SMG9 NR2F6 RRP1B DDX56 SMIM12 UBTF
CSNK1D MED6 MRPS18B MAP1S YDJC UQCC3 MEPCE PHGDH HDGFL2 SNRPB GNG5 DOK1 COMMD5 CDC20 SDHAF2 MRPS2 CCDC12 RRM2 POP7 PRPF6 MARCKSL1 SCO2 TRAPPC3 SNRNP70 DAPK3
JUND SPSB2 CDCA3 GSDMD UBE2I TNFRSF1A GPRC5A KIF22 RTCB NTHL1 PMEPA1 SUV39H1 PQBP1 PDRG1 FADD MAPKAPK2 CHTOP RPL7A CDC34 FTSJ3 MYEOV DAXX POLA2 MCRS1 PCIF1
RANGAP1 KRT10 SRSF3 PRAME SPPL2A KRT75 NOP53 MSRB1 DNAJC9 KIFC1 CLTA APEX1 SAP130 PPP1R13L ID3 DDB2 NASP THAP7 E4F1 USP22 HBP1 FZR1 MRPL49 CKS2 MCM3
DNTTIP1 DYNLL2 MAPK1IP1L NTMT1 CENPF TRIM27 EIF4A3 ZFPL1 NME6 RSL1D1 TMEM222 GRWD1 RBM23 SNX21 TMUB2 KAT5 MRPL41 GTPBP2 ORAI1 TOM1 EXOSC4 ZNF740 BYSL MAGED4B PKMYT1
TFIP11 LRRC14 CCNB2 CHMP7 AURKAIP1 KRT18 WDR3 PMPCA HSPBP1 PLEKHG3 TSEN54 XPO1 PINX1 ZBTB45 EGLN2 DLGAP5 EIF1AD RBM10 PUF60 KLHL25 OGFR CDK11A EPHB3 LMNA TMEM37
HEXIM1 TOP2A KIF2C PSMG3 TNFRSF12A JMJD4 HMOX2 SNX8 CBX2 ZNFX1 GNB1L TANK PITPNB CDC6 CCDC137 MELK RRP7A LSM10 JUN C1orf198 PES1 SLC52A2 PRPF19 CIAO1 CTDSP1
VPS25 EFNA4 SCYL1 RPL36AL DMAP1 MRPS26 MOV10 CARHSP1 APEX2 PLEKHO1 IMP4 MLF2 MRPS11 MRPL58 CDCA8 WDR46 TRPC4AP CLDN4 SOX9 AURKA FOXS1 STIP1 DUS2 ECSIT ZNF593
NXF1 GET4 HNRNPAB PFDN1 TGFBI SREBF1 SMIM29 PPP1R9B BRD2 NDUFS2 MCM6 BOK DPF2 ADRM1 MTFP1 PSRC1 TRMT2A SYNPO CHD4 STX5 GEMIN6 MRPS18A RNF34 SDF2L1 TRIM47
IL18 RXRB TMEM214 PHF5A RNPS1 MRPL30 BMP4 AP1M1 ZNRD2 ARL4C PRPF4 CLK3 THOC6 MRPL17 HSD17B4 TNRC18 PLK2 HSPB8 CHKA CENPM EXOC3 TRIM28 CSK LUC7L CACFD1
UBE2Z DNAJC5 NAGK PACSIN3 LSM14B LUZP1 EEFSEC RNF220 ARFIP2 CSDC2 WDR82 CHMP6 ZYX TNIP1 CANT1 CHAC1 NOP16 FAM50A PAF1 STARD7 PARP2 KPNA2 YJU2 WDR18 MAF1
IRS1 SLC35A4 CCDC167 TTF2 AXIN1 CEBPB LAMTOR4 GEMIN7 SLC38A2 INTS14 RBM8A NPLOC4 WBP1L PHF23 APBB1 TRAF4 DNAJB12 LDHA ARMC6 ZNF579 CDC25C SPATS2 TARBP2 TAF11 SF3A1
RASSF7 SERTAD3 SNW1 USP25 SNRPG TPX2 TACO1 ROGDI PTCD1 MRPS9 DCTPP1 HOXC11 MED16 HERPUD1 TEDC1 VPS18 DTNBP1 SNX11 MRPL12 ACOT2 SCAND1 FZD2 SIN3A FARSA DDX54
ALKBH7 PTRH2 ZCCHC24 RHNO1 NAT14 MKS1 PRMT2IP SQSTM1 SERTAD1 CDIP1 RTN4R CCNB1 MPST UBALD2 RTF1 CYREN RNF26 FHOD1 HDAC5 CEP89 PLEKHG2 MEX3A RPP25L AFG3L2 CSE1L
DDAH2 TEDC2 FDFT1 ABLIM1 INTS5 RP9 WNT6 GIT1 SMAD3 ASB6 ATF4 SLC12A7 SS18L2 MRPL16 SEC14L1 FAM20C BRMS1L TOMM40 MAST3 CCNF TTC1 TIMM23 TBL3 CSTF2T MCM4
CXXC1 SRSF7 PDLIM7 KATNB1 CEBPG GSK3A RUNX1 EZHIP YIF1A KLHDC2 NXT1 BAIAP2 STEAP3 L3MBTL2 RAB8A RING1 SLC25A19 STX4 SNAPC2 THEM6 BUB1B WDR24 AP5B1 C6orf136 OXLD1
THG1L SMTN ISCA2 FOXJ2 PLXNB2 ARMC7 PTBP1 ASPSCR1 TBC1D10A SMARCD2 FAAP24 MVD HEXD MAP2K2 TIMM10B LDLRAP1 JMJD6 PPP6R1 SAMM50 DTYMK RNF138 DYNLL1 UBIAD1 RARA XPO6
DDIT4 SPATA33 PPOX CDK5RAP1 LRRC59 PLEKHJ1 TPGS1 HIF1AN RPL34 SF3B5 PLCXD1 YPEL3 PAQR4 FUS IMPDH1 RHOF CCDC102A DENR GPATCH4 DYNC1LI1 RABIF ARHGEF39 RAB40C SGTA NIT1
NINJ1 GINS2 POLRMT NOL12 KLC4 WDR33 DDX3X NUDT18 OPA3 ZNF749 MAGEA1 TRIM5 ATG4B CNOT9 CNOT1 JAGN1 DEPP1 GBA2 ARHGEF40 TRAIP CCDC32 ABCF3 NCAPD2 SPAG7 ELOVL1
AIFM2 MCM7 PLK1 PUS1 TUBB2B TREX1 GPKOW SDHA SOX12 MOB2 BCL2L12 NFRKB TP53RK ZNF7 TGFB1I1 PSMG4 AKIRIN1 CDCA2 ARID5A KRI1 CKAP5 CD2BP2 INAFM1 AHSA1 GJD3
CDKN2C C14orf119 SRP68 PPM1G MRPL10 HJURP ZMYND19 CDCA4 GGA3 ELFN1 MIA3 DLGAP4 NOC4L DTX2 PFDN6 TSC22D4 GNAI3 PLPP2 TBC1D25 XBP1 COMTD1 XRCC1 ASXL1 VDAC3 PI4K2A
CXXC5 ELP6 SSC4D EIF4E2 HACL2 NUP214 RGS12 ZSCAN29 SCRN2 CYB561D2 SNUPN THAP4 TRIM16 SDR39U1 SDSL MRFAP1 PACSIN2 RGS3 CACNB3 CTU1 RNF24 RNASEH1 AURKB MRPL40 LENG1
HAUS8 TNIP2 MOGS TRIP10 TEF SALL2 ATG101 CDC42EP4 KIF23 PIMREG TM4SF1 RAP2B NOSIP DRC4 CITED2 NCKIPSD AVPI1 SFSWAP BIK TRADD DHX38 EXO5 TINF2 CLUH ZSCAN2
VTA1 ABCF1 NFYC THAP11 CCN2 RSAD1 LLPH HNRNPA1 DDRGK1 ZW10 BCL11A ADGRE5 B9D2 ADORA1 DNAJB2 SLC29A2 PHAX PSMG2 TLE3 KCTD2 MRPL54 ZNF599 DVL2 ISG20L2 WNT5B
FASTKD5 PMM1 CCDC134 ZMIZ1 RAB35 USP36 SSNA1 SHB FKBP4 MVP KRT80 SLC29A1 CHURC1-FNTB RPP21 DVL1 ERH TBCC CCAR2 NOLC1 TRRAP VAC14 COA3 SF3B3 MIIP SIPA1
PPIF MRPL46 TOP3B COQ9 TIMM44 GTPBP3 CASP3 ARFGAP2 SKA1 GEMIN4 PIGBOS1 JOSD1 ATF7IP TRAPPC4 DNAJC11 NOP2 THOP1 SH3BP5 PPP1R8 ARHGEF7 TIPE1 FJX1 UBAP1 MED15 NR2C2AP
TAOK1 ZBTB5 ESS2 ASPHD2 AP4M1 RETREG2 DNAJC8 SLC2A1 EEF1A2 IRF3 VRK3 MDFI STRADA ARL4D PIF1 PRKD2 ISY1-RAB43 CCHCR1 UBN1 TNFRSF10B SMURF1 FOXO6 HPS6 INTS9 SERPINB6
ANAPC7 PPID MRPL20 MUC1 CCND3 TTLL4 EED YLPM1 WRAP73 IGBP1 UCK2 MRPL57 RPUSD2 ST20-MTHFS RNF166 PPP2R5D MEA1 PELP1 GTF2IRD1 PEX14 SDHAF1 BMS1 SELENOO LCMT1 AAMP
CENPO ACTR1A RPL23 MFAP1 TSC22D1 TPM1 TEX264 HNRNPU FKBPL MRGBP SLC25A28 DDX27 SPATC1L SH2B2 MAP3K12 SRI GATAD2B CLIC3 SLC1A5 FAM53C CENPA NAT10 GPANK1 PXDC1 KHK
HMCES COQ8A ARHGEF11 LMNB1 CD70 SAFB2 SYDE1 SERBP1 VPS37C TTI1 ATP6V0D1 WNT11 NR1H2 NF2 LBHD1 RBM28 MRPL18 EIF2B5 TTF1 BCS1L RPS7 INKA2 UNC13D CDC42EP2 NPRL2
MBLAC1 VCP PIAS1 KLC1 USP9X KRT17 CREB3L1 RANBP3 HYAL2 MRPS17 RPUSD3 RAB3GAP1 CCM2 TAF7 GABARAPL1 RBMX AHNAK2 FGD1 MIER2 RMND5B ACOT1 RNF40 KIF20A PDGFC MRPS23
KDM5A AP1G1 PKNOX1 CHD8 EIF2S1 MAB21L4 SLC35C1 MCM5 IWS1 MIEF2 RTKN LIN37 SIX5 MRPL55 MAPK12 RPL18 MADD RIPK1 BRICD5 EXOSC2 PGF TNS3 POLDIP3 MAGI1 FOXD1
SLPI A1BG RAB7B SATB2 CNOT11 ZCCHC17 COMMD7 FANCE CTDP1 PTCD3 MAX SMAD6 CCDC24 SPRYD3 VAPA SLC22A17 NFATC3 SPINDOC TMEM60 QTGAL MRPS27 TLE1 TSPAN5 NSD1 POLR3K
DLST POMZP3 TCF7L1 CARD10 PPP1R26 VPS33B UBE2J2 R3HCC1 SDR42E1 MVB12A MED22 ZNF446 NCAPH RAB24 DNAJA2 DDIT3 TEX10 CASKIN2 SLC39A3 TTLL12 TRAPPC12 EFNA3 NPPC SUPT6H POLR3D
PAFAH1B3 PDLIM1 C12orf43 POLR3H CLDN15 TMEM18 GUCD1 DOLPP1 C6orf47 SNAP47 FLAD1 PRAG1 ARF1 RASSF4 CHST10 MICAL3 ASF1B ACTR5 TAOK2 C11orf71 VPS28 FBXL15 CLCN7 OGDH PSME4
POLR1E OCEL1 HSD17B7 INPP5E CCNJL RCC1L CHMP4B EZR BOLA1 SLC19A1 ZNF404 SLC25A29 GAR1 ZNF584 ZC3H3 PDK2 LMBR1L ATRIP SETDB1 MYO9B G3BP2 ALAS1 ORMDL3 PNMA6A CIAPIN1
CPTP WDR55 MGME1 SFPQ REXO4 POM121 CMAS NFKBIE TRAFD1 UBE2O PPY TULP3 FLYWCH1 RELA GIGYF1 LRWD1 PPP2R2D MSX1 TMEM186 YEATS2 RBM38 GSK3B KBTBD2 DCP1B PSEN1
HR ZDHHC24 SCX PRR5 CRYAB HMBS TESK1 C19orf73 APPBP2 TMEM205 SPATA2L ZMAT5 NLE1 PHC2 CDAN1 IPO13 GMPR2 VGLL4 TGIF1 AP5Z1 SYTL1 PPP4R1 DDX6 IP6K1 NAT9
MRM2 FBL OBSL1 MAGEF1 PPP2R2A METTL22 MRPL34 PCYT2 POLR1A NUMA1 GTF3C2 AMIGO2 RRP12 NOA1 RNMT POLR1D RAD9A POC1A NELFB WASHC1 ZNF821 ZNF335 ANKS3 EXOSC7 METTL23
NUDC NLRX1 EXOSC6 TMEM177 PIAS4 HINFP CDK1 SHISA5 CREB1 ZNF526 CREB3L4 RIMS3 FAM110A RBM42 SETD1A SRGAP2 CDR2L PHETA2 USP7 PPAN-P2RY11 FRMD8 ZBTB22 TROAP IGF1R KLHDC3
CLSPN NCAPH2 KCNN4 ARID1A SEPHS2 MICALL1 KANSL3 PEX16 CCNQ TENT5B MEN1 OXA1L NUBP2 METTL1 CTNND1 CCNO RNF8 JADE1 SNX2 MED19 POLR2B CDC25B NSFL1C HMX2 CBX5
SLC27A4 ARPC5L DYNC1I2 CATSPER1 PRRC2A SRSF5 PDCD10 NRBP1 POLL GALE FBLIM1 PLCD1 BNIP1 UBAP2L ACYP2 NAP1L4 IST1 DMAC1 SOX4 NPM3 TPRN PCBP1 LGALS8 ANKRD13D OVCA2
ACOD1 NUP85 GOLT1A NUDT8 DOHH CTDSPL TBKBP1 ZNF609 ZDHHC6 REEP4 MRPL38 SUPT20H SPSB3 MED14 LMO4 PHLDB1 SPC25 TBC1D20 UBE2K TPRA1 ZNRF1 PLK3 FZD5 SLC25A15 NCOA5
ELOF1 EIF2AK2 FAM174C NACC2 DNAJB5 BAG3 CBR1 OSGIN1 SNRPA1 NUP98 TMEM208 CCDC107 IRF2BP2 YY1AP1 C5orf24 N4BP1 RNF31 DHX37 TARS2 C1QTNF6 MXD3 ANKRD52 PIP4P1 EGFLAM ZBED1
PHKG2 RAB32 TMEM115 SLC10A3 ACOT4 SLC6A9 RIOX1 MPG BIN3 PRR5L SYNRG YIPF5 TIGD5 SEMA4C ACKR3 ACTR8 LMCD1 YPEL5 INPP5K GFER C8orf58 MYO1E VANGL1 CPSF4 TXLNA
ISOC2 SNRPB2 LRRC20 HMGB2 DCAF16 GIPC1 BTN2A1 SCAMP2 CKAP2L NOB1 TEAD4 PTPN18 GP6 TP53I3 SDF2 RRAGA STK11 PNMA1 ALDH1B1 ADIPOR2 PREB SWI5 GOLGB1 SLC26A6 HCFC1
MUL1 RMND1 RITA1 EEF1AKMT4 CDT1 LZTS2 ANKHD1-EIF4EBP3 PPM1D ZNF394 IKBKG THAP8 F2R PITX1 ZNF747 RBM15B TERF2 NUP62 ARHGEF26 NLGN2 RFXANK VPS8 GALK1 POGZ PLEKHF1 MED8
KNSTRN DNAJC30 SIK3 MRPS25 IMMP1L ZKSCAN2 MSL1 PDCD7 DDX17 CEP131 RUNDC1 SRRM5 PDE4DIP SYT17 KHDRBS3 CENPB NDFIP1 RAB11FIP4 MALSU1 ARVCF CSTF1 FAM47E-STBD1 ZNF384 MRPS35 SF3A3
DBN1 CREBBP MED11 GSN WRAP53 TIMM22 NCF2 SRXN1 GTF3C1 GPR162 PICK1 NDUFB10 USP5 MED20 MAEA ENDOV KIF18B FADS2 TRA2A SLC39A13 ENKD1 LYPLA2 WDR26 FHL2 CEP85
MTFR2 CRK CCDC9B NFKB2 RNF121 LSG1 RPS27L STK17A NDUFS7 AIMP2 PAFAH1B1 ACTR3 ZNF3 EAPP PELO ENC1 ZER1 TOM1L2 DGKA SLC61A1 TMEM184C ING3 POLR2A D2HGDH DSTYK
ZDHHC5 MAP2K5 ZFYVE26 DEDD2 RABGGTA PTGES2 RAB34 INPP5J PIKFYVE ZSWIM1 FGF21 CHEK2 ACP6 ZBED4 SCHIP1 BLVRB TMEM250 TUT1 GPRIN1 EIF3B EIF2B4 ENTPD6 SPECC1L GAS2L1 SLC38A12
MRPL43 OGFOD1 TRIM41 ETF1 GDI2 COQ8B RAD51 NISCH TBC1D2 DNAJC21 PUSL1 GGA2 VPS45 LAMA5 AMOTL1 WWP2 TSLIG3A PPFIA1 POLR2H TOR1AIP2 RBM48 HNRNPF MRTFA CYTH3 PI4KB
CMTM3 ABHD10 AUNIP CHAF1A VPS33A CDK5R2 LMO1 MED21 KIF5B TXNDC11 STAU1 PIK3R3 OSBP EDC4 PDE4A BRD8 SACK1G TCEAL8 HSPA4 S1PR3 RPUSD1 CCDC88B FXR1 OXSR1 RNF216
LRRC8A TUBB4A EHMT1 SYNGR2 TOE1 BOP1 MAT2B MAP3K4 AGTRAP UTP11 SERP1 COMMD2 DUSP7 TRIM33 CCS FDX2 RAB43 MAVS TMEM121 LETM1 QRICH1 POLR2D DEGS1 AATF NRF1
TRIM13 SUOX RSPRY1 PHF20 POMT1 ABHD8 ARRDC2 FBXW9 HMGCS1 STK11IP DCTN5 HAT1 POLR3E DGAT2 PBDC1 GLI2 RAB10 BTBD10 LYPD1 ELP3 RBL1 NOTCH2NLC DOK4 DPH5 TUSC1
STK17B NSMCE3 MED12 ZFHX4 PIH1D1 TMEM53 VDAC2 ENDOG DCUN1D1 NT5C HRCT1 TMEM97 HPS4 KIF26A BUB1 GLI3 NIP7 WDR73 BMERB1 TMEM39B AP1S1 RGS19 SRRT PPP1R11 SLBP
FBXL19 HERPUD2 MRNIP APOLD1 MPP2 RAB11FIP1 STK38 LRIG3 BAZ1B ARHGEF19 TNRC6B EMILIN2 RAMACL CXCL14 AP5S1 CCT2 RBM12 FAM120C NOL11 OTUB1 LRRC75B ABTB1 KPNA6 CDC42EP3 WDR13
BAG2 TMEM127 ULK1 LONP1 LASP1 ELP5 PLIN3 DDX5 NOP9 SPG7 CYTH1 CCDC22 KDM1A SPRYD4 METTL3 DTL SARS2 MED25 BORCS6 CMTR1 ZFYVE19 ZNF316 RNASE7 FAM187A ERBB2
ARHGAP1 USP35 CBX4 DGCR2 GPR161 ZFP64 TANC2 RPAP1 PHLDB2 UNC119 RBM5 ZDHHC12 RBIS STK10 TMEM92 ZNF76 KANSL2 LIN7B RCE1 NDE1 GLI4 CUL1 TRIM21 HERC2 TWNK
WIPI2 PRC1 MAFA TPST1 MFSD2A SIRT7 SPDL1 KIF7 NUDT22 MAP3K11 UBLCP1 SP140L GTF2H4 SLC33A2 TMEM185B ERLEC1 CASP6 NUB1 SLC25A13 WDR74 CEP152 TJAP1 ASAP1 CDKN3 DNAJC1
PRRT3 ATAD2 ANLN DCUN1D5 KAZN AQR DNMT1 CDC123 NFATC1 FDXR PJA1 RNASE12 TWIST2 PLD2 INO80E MRPL45 CHCHD6 FBXO11 PWP2 SIAH2 DHDDS MTMR14 DGKD MRPL9 SFT2D3
TXNL4B PPIE SUGP2 MTG1 MAGED4 MAGED1 FZD9 DENND5A TM2D2 TYW2 ACCS BSDC1 SCYL3 COQ10B TBC1D17 ESPL1 ZNF16 DIRAS1 CELSR3 FAF2 ZKSCAN5 FITM2 DNM2 ASB8 FANCG
ZNF549 TTLL3 HOXA7 PLEKHO2 CATSPERH MKNK2 RECQL5 ZNF444 HOXC13 SUGP1 INO80B TBP LRRN1 C15orf61 HYAL3 ZNF581 DENND4C MMP24 ERAL1 IBA57 DSN1 ADNP2 SYTL3 VLDLR PPIL2
CUL4A AGPAT2 SON APBA3 CINP ATXN7L3B SIGIRR MYD88 HBEGF PRKCZ PIP4K2C NDEL1 AAAS CENPL DHX30 INTS11 SPOUT1 YARS2 RCC1 CASTOR1 SYPL1 POGK ADNP CAND1 TBC1D22A
PLCG1 ARFGAP3 SULT1A3 DISP2 ARRDC1 CTNS PLEKHM1 PABPC1L CHST12 RBMXL1 ZNF83 SPACA6 DNMBP OSER1 MNT ACADS ZNF146 ARHGAP10 AHNAK IQCC IVNS1ABP TTLL1 HAGHL TP53BP1 CLDND2
PPM1F CAPN10 EHD2 PXMP4 BEX4 BORCS5 LMTK1 NUDCD3 TAC4 SRRD SCRN1 EME1 LRR1 FNTA EMC6 TNKS2 BRAT1 CCDC174 ZNF276 KCTD14 DTD1 PPM1A LUC7L3 BCL7B RND3
MED29 ZBTB42 FAM117A DHRS7B ZNF827 CCDC71 PTPRA DCTN6 NFX1 UBL4A WDR62 PGM3 ANKRD1 STX18 ARHGAP31 RAB11A SCAF1 SPEG VAPB C1QTNF2 TTC5 TTC9C EIF3G HES6 DYSF
STARD8 TNK2 ZNF346 CDK11B ZC3H14 PYGO2 AMDHD2 KCTD15 CSNK2A2 IQSEC1 MZF1 XPC EMC9 RSBN1L ARRB1 POMGNT2 MISP JKAMP HNRNPH2 FLYWCH2 DCAF13 TRUB2 MANBAL SNPH DHX36
DPH2 NCOA1 AP2S1 SS18 RIPOR1 RNF168 CLTC SERPINB8 ERCC3 TAB1 ELMO2 FUZ RILPL1 COG4 DCBLD1 PAOX MTA3 EXOC2 PDZD2 NECAB3 STRN4 HDDC3 EEPD1 INF2 SYNGAP1
STK4 TELO2 ULK4 MTMR12 RGCC MGST2 RNF115 HEATR6 SHC2 COQ10A ZNF671 MRPS5 RPRD2 ATAD5 SKI KLHL12 MRPL15 KANK2 EID2 ARFGEF2 PNKP DTX3 ABI3 SUPT16H TULP4
C19orf44 GPS2 PYCR3 TBCCD1 NDST1 SLC12A4 RAPGEF2 GNA12 LOC102724023 TMEM203 INTS7 DPM2 PRR14 RPL10L UBTD1 MAP2K4 LONP2 C11orf68 REXO5 ZSWIM8 GPRC5C ZBTB48 PSMB8 XPO7 RDH13
TTC23 PNRC2 MED10 LTV1 FIZ1 RHOT2 SPOP STAM TIAM2 TRIM65 EMX1 TGFBR3L TBC1D10B PRRC2C DOT1L CC2D1A MPZL1 CCDC97 NGDN LEO1 MINDY4 POLD4 DRC11 DAB2 SLC27A3
SURF6 TMEM70 IFNAR1 NSDHL SH3PXD2A CYTH2 TM9SF1 ZNF830 RPL7L1 ZNF688 SEH1L USP47 PPFIA3 GCLC RBM26 ZNF706 SRSF6 ANKRD16 DDX11 UBAP2 CCDC126 ZC3H10 RAD54L2 PPME1 CNNM2
TRIM32 NRBF2 FAM111A ERRFI1 OSBPL2 HOXC6 AASDH GLS2 DOC2A MAPRE1 CDYL ANKRD54 TCF7L2 COA7 CPSF3 HNRNPUL2 KLC3 MRTO4 INPP4A ADAT3 PET117 ATPAF2 UBE2L3 RMP64 NLRP2B
SLC35A5 GNPTAB EDN2 FOXK2 ZNF768 XRCC3 NR1D1 LYSMD4 KHDRBS1 GMEB2 MIS12 EID2B MFHAS1 TFEB KLHDC4 GPAT4 URGCP RASA4B KIF11 TCEA2 ZC2HC1A WFS1 VPS35 MYPOP HTD2
BAZ1A PCYT1A EPB41L5 TRMT61A HS1BP3 MLXIPL ARHGEF2 USP1 SOX17 PBX1 MLPH UACA DIS3L2 STXBP6 JOSD2 FAM120B NECAB1 CSNK1E NBEAL2 TCEAL9 CDC42SE1 EMG1 CHIC2 OSBPL5 NOVA2
PAK4 SPAG5 SBNO2 ATXN7L3 SERTAD4 TIMM21 PITPNA ARSI DKC1 ROCK2 RABGGTB COG1 TPR XRN2 CTIF CCDC85B CDKN1C PRMT7 CRYGS STOML1 ZBTB3 CLASRP DMAC2 GLYCTK MAMSTR
SCO1 IMPA2 MON1A TMEM200C PBXIP1 SPHK2 NDUFV3 BUB3 INCENP ATG16L1 PTMA MRPL35 CHERP ZNF239 IFRD1 ARL4A PSPC1 SAYSD1 ATMIN CNST PLA2G6 TIGD6 SDAD1 MTMR3 RAB4B
HDAC7 ATXN7L2 B3GAT3 RRP8 AXIN2 SPNS1 AMPH IDI1 UNC50 PYDC1 SETX RAB20 MXD4 ECI1 TMEM69 TMEM51 ERI3 CDPF1 SH3GL1 TRAF6 HSPA1B MPP3 SUPT4H1 AGFG1 C1orf50
TMPRSS5 DERPC GATD1
